# CPC005 HA1E 24H-pac 1-10.0

Organism: Homo sapiens
Source: Enrichr library LINCS L1000 Chem Pert
Set type: genes differentially expressed after treatment with a drug or compound
Resource: https://clue.io/

Up-regulated or higher (71):
- AASS (aminoadipate-semialdehyde synthase)
- ABCA4 (ATP binding cassette subfamily A member 4)
- ACAT2 (acetyl-CoA acetyltransferase 2)
- ALMS1 (ALMS1 centrosome and basal body associated protein)
- ALOX5AP (arachidonate 5-lipoxygenase activating protein)
- ALX3 (ALX homeobox 3)
- APC2 (APC regulator of Wnt signaling pathway 2)
- APOC4 (apolipoprotein C4)
- APOE (apolipoprotein E)
- APOF (apolipoprotein F)
- ASCL1 (achaete-scute family bHLH transcription factor 1)
- ASGR2 (asialoglycoprotein receptor 2)
- ASH1L (ASH1 like histone lysine methyltransferase)
- ATP2B1 (ATPase plasma membrane Ca2+ transporting 1)
- BRD4 (bromodomain containing 4)
- C19orf53 (chromosome 19 open reading frame 53)
- CACNA1H (calcium voltage-gated channel subunit alpha1 H)
- CACNG5 (calcium voltage-gated channel auxiliary subunit gamma 5)
- CASC3 (CASC3 exon junction complex subunit)
- CBLL1 (Cbl proto-oncogene like 1)
- CD33 (CD33 molecule)
- CD40 (CD40 molecule)
- CD55 (CD55 molecule (Cromer blood group))
- CEP164 (centrosomal protein 164)
- CEP76 (centrosomal protein 76)
- COL4A1 (collagen type IV alpha 1 chain)
- COL9A3 (collagen type IX alpha 3 chain)
- DST (dystonin)
- EIF2D (eukaryotic translation initiation factor 2D)
- ELAVL2 (ELAV like RNA binding protein 2)
- ELK1 (ETS transcription factor ELK1)
- ELOVL2 (ELOVL fatty acid elongase 2)
- EPS8 (EGFR pathway substrate 8, signaling adaptor)
- FASTKD2 (FASTK mitochondrial RNA regulator 2)
- FLJ42627 (uncharacterized LOC645644)
- FOXG1 (forkhead box G1)
- FSTL3 (follistatin like 3)
- GATD3 (glutamine amidotransferase class 1 domain containing 3)
- GHR (growth hormone receptor)
- GNAI2 (G protein subunit alpha i2)
- GNAI3 (G protein subunit alpha i3)
- GOLGA1 (golgin A1)
- GYS1 (glycogen synthase 1)
- HSPA1L (heat shock protein family A (Hsp70) member 1 like)
- IFT122 (intraflagellar transport 122)
- IGHM (immunoglobulin heavy constant mu)
- ITGA8 (integrin subunit alpha 8)
- ITGB3 (integrin subunit beta 3)
- KCNJ12 (potassium inwardly rectifying channel subfamily J member 12)
- KIR2DS5 (killer cell immunoglobulin like receptor, two Ig domains and short cytoplasmic tail 5)
- KRT5 (keratin 5)
- LONP2 (lon peptidase 2, peroxisomal)
- LOXL1 (lysyl oxidase like 1)
- MPC2 (mitochondrial pyruvate carrier 2)
- NKAPD1 (NKAP domain containing 1)
- NPBWR2 (neuropeptides B and W receptor 2)
- NR2F6 (nuclear receptor subfamily 2 group F member 6)
- NRXN3 (neurexin 3)
- PMP22 (peripheral myelin protein 22)
- PMPCA (peptidase, mitochondrial processing subunit alpha)
- PNLIPRP2 (pancreatic lipase related protein 2 (gene/pseudogene))
- PRG4 (proteoglycan 4)
- PRKCQ (protein kinase C theta)
- PSMB8 (proteasome 20S subunit beta 8)
- RNH1 (ribonuclease/angiogenin inhibitor 1)
- ST3GAL6 (ST3 beta-galactoside alpha-2,3-sialyltransferase 6)
- STIMATE (STIM activating enhancer)
- TANK (TRAF family member associated NFKB activator)
- ZC3H7B (zinc finger CCCH-type containing 7B)
- ZWILCH (zwilch kinetochore protein)
- ZWINT (ZW10 interacting kinetochore protein)

Down-regulated or lower (81):
ABCA6, ABCE1, ABI2, ADA, AGL, AGRN, ALDOB, ANKRD36BP2, AOX1, APMAP, ARID5B, ATP6V0A1, ATP6V1D, BSPRY, C3, CACNA1I, CACNB1, CCL5, CD24, CD63, CDC14B, CFLAR, CIAO3, CLEC7A, CMKLR1,
COBLL1, CPD, CREB3L1, CYP2A6, DICER1, DKFZP434A062, DPP6, EHMT1, EIF5A, EML3, EPRS1, ETF1, EXOSC2, EXOSC4, FKBP4, FOXA2, FRS3, FTSJ1, FUS, GART, GYG2, HCN2, HEBP1, HLTF, HMBS,
IKBKB, IL17RC, IPO7, KXD1, LAMB4, LPGAT1, MAPKAPK2, MICALL1, MSH6, NOTCH1, NRG1, NUS1P3, OPRM1, OXCT1, PHGDH, PRKACA, PRKACB, PTK2B, RAI14, RECK, RFC2, RNMT, RREB1, SHLD2, SLC19A4P,
SLC26A1, TMT1A, TP53BP1, TSPAN3, XBP1, ZNF862
